Organism: Homo sapiens
Source: Harmonizome dataset LINCS L1000 CMAP Signatures of Differentially Expressed Genes for Small Molecules
Set type: small molecule perturbation
Association: gene-small molecule associations by differential expression of gene following small molecule perturbation
Measurement: gene expression by L1000 assay

Increased expression (73):
DAAM1, IGLJ3, IGLL3P, SULF1, CHI3L1, THBS2, VWF, ANGPTL2, TMT1A, EFHD1, RAPGEF5, A2M, UBE2J1, CD200, TCF4, AZGP1, RGS5, IGHM, JCHAIN, SORL1, LMO3, FGFR2, VTCN1, KRT23, DST,
TFAP2A, ITPR2, ADD3, FST, DEPP1, 1060P11.3, SERPINA1, FRY, LAMP3, HSD17B6, CD9, ADGRF5, IGKV1-5, MZB1, HLA-DQA1, PRKAR2B, SLC27A3, CPA3, CDC50B, KRT19, GUSBP11, GEM, PECAM1, CD52, ASPN,
MAN1A1, CD36, MAOB, AEBP1, ERBB4, FABP4, IGKV4-1, SCGB2A2, SCGB1D2, GUCY1A1, APOD, PEG3, GLUL, ST18, IGFBP5, CCNE2, SPARCL1, CPE, IGLV2-23, GPNMB, XIST, RAD51C, HLA-DQB1

Decreased expression (57):
- SERPINE2 (serpin family E member 2)
- ITPR3 (inositol 1,4,5-trisphosphate receptor type 3)
- PTGES (prostaglandin E synthase)
- FOLR1 (folate receptor alpha)
- PDZK1IP1 (PDZK1 interacting protein 1)
- MET (MET proto-oncogene, receptor tyrosine kinase)
- BASP1 (brain abundant membrane attached signal protein 1)
- SLC22A5 (solute carrier family 22 member 5)
- EMP3 (epithelial membrane protein 3 (MAM blood group))
- JPT1 (Jupiter microtubule associated homolog 1)
- FKBP10 (FKBP prolyl isomerase 10)
- ALCAM (activated leukocyte cell adhesion molecule)
- CD59 (CD59 molecule (CD59 blood group))
- SLC44A4 (solute carrier family 44 member 4)
- PMEPA1 (prostate transmembrane protein, androgen induced 1)
- STEAP3 (STEAP3 metalloreductase)
- RNF167 (ring finger protein 167)
- CXCL8 (C-X-C motif chemokine ligand 8)
- FLNA (filamin A)
- NUP98 (nucleoporin 98 and 96 precursor)
- DKK1 (dickkopf Wnt signaling pathway inhibitor 1)
- DUSP10 (dual specificity phosphatase 10)
- NR2F2 (nuclear receptor subfamily 2 group F member 2)
- TRAF4 (TNF receptor associated factor 4)
- ZNF586 (zinc finger protein 586)
- AKR1B1 (aldo-keto reductase family 1 member B)
- UBE2S (ubiquitin conjugating enzyme E2 S)
- TCN1 (transcobalamin 1)
- METRN (meteorin, glial cell differentiation regulator)
- CD151 (CD151 molecule (Raph blood group))
- AP2B1 (adaptor related protein complex 2 subunit beta 1)
- STX1A (syntaxin 1A)
- CDKN1C (cyclin dependent kinase inhibitor 1C)
- SLC16A3 (solute carrier family 16 member 3)
- CYP1B1 (cytochrome P450 family 1 subfamily B member 1)
- PRR7 (proline rich 7, synaptic)
- TSKU (tsukushi, small leucine rich proteoglycan)
- TMED3 (transmembrane p24 trafficking protein 3)
- CA12 (carbonic anhydrase 12)
- HOXC6 (homeobox C6)
- MARCKS (myristoylated alanine rich protein kinase C substrate)
- AQP3 (aquaporin 3 (Gill blood group))
- SLC3A1 (solute carrier family 3 member 1)
- ANXA5 (annexin A5)
- SLC4A4 (solute carrier family 4 member 4)
- AK1 (adenylate kinase 1)
- CDH2 (cadherin 2)
- RETREG1 (reticulophagy regulator 1)
- LTBP3 (latent transforming growth factor beta binding protein 3)
- TGFBR2 (transforming growth factor beta receptor 2)
- BIN1 (bridging integrator 1)
- CXCL5 (C-X-C motif chemokine ligand 5)
- GRB14 (growth factor receptor bound protein 14)
- PDLIM2 (PDZ and LIM domain 2)
- AKAP7 (A-kinase anchoring protein 7)
- BST2 (bone marrow stromal cell antigen 2)
- UCHL1 (ubiquitin C-terminal hydrolase L1)

Set: BRD-K77987635_-666_HA1E_6.0_h_10.0_um
